Furan-24 mg/kg in Corn Oil-Rat-Heart-5d
Rattus norvegicus, Enrichr library DrugMatrix

Set type: genes differentially expressed in rat or human cells and tissues after a compound
Resource: https://ntp.niehs.nih.gov/drugmatrix/

Up-regulated or higher (315):
Abcb10, Abhd2, Acadl, Acadm, Acads, Acadvl, Acat1, Acox1, Actn2, Adprhl1, Auh, Ahdc1, Akap17a, Akt2, Aldh6a1, Amfr, Anapc5, Anp32e, Anpep, Apoe, Apoo, Aqp7, Arid2, Arl2bp, Arl6ip5,
Arl8b, Arrdc2, Atp5f1a, Atp5mc3, Atp5po, Atp6v1h, B3galnt1, Bag3, Baiap2, Bcr, Bhlhe41, Bri3, Btbd1, Btf3, Bzw2, C17h6orf62-ps1, C1qb, C1qbp, C1qc, Cav3, Cavin1, Cblb, Ccl2, Ccl5, Ccnd2,
Cct2, Cd36, Cd63, Cdkn1a, Cebpd, Chpt1, Ciapin1, Cidea, Cipc, Ckm, Clic2, Clic5, Clk4, Clpx, Cpt1b, Crat, Cs, Csde1, Csrp3, Cstb, Ctbp1, Ctsd, Cyb561, Dcn, Ddit4l,
Decr1, Dram2, Dynll1, Eef1b2, Egln1, Ehd4, Eif3h, Eif4e, Eif4ebp1, Eif5b-ps1, Emc3, Entrep1, Ergic1, Esd, Etfb, Fabp4, Fam162a, Fbl, Fcgrt, Fgf1, Fgl2, Fhl1, Fkbp5, Folr1, G3bp2,
Gabarap, Gadd45a, Gbe1, Gfpt2, Glul, Gnpat, Got2, Gpcpd1, Gpihbp1, Gspt1, Gstp1, Hadh, Hadhb, Hbs1l, Herpud1, Hibadh, Hmgn1, Hmox1, Hspa8, Hspb6, Hspb7, Id1, Idh3g, Igfbp3, Immt,
Inha, Inpp5a, Ip6k1, Itgb1, Ivd, Ivns1abp, Jade1, Jup, Kank1, Kansl2, Kars1, Kdelr1, Kiaa1191, Klf15, Klf9, Kmt5a, Lamb2, Lamp1, Ldhb, Lgals3, Lmcd1, LOC120102456, Lrg1, Lsm14a, Luc7l2,
Lypla1, Lypla2, Lyve1, Lyz2, Maf1, Mapk8ip1, Mdh1, Mfge8, Mgp, Mrfap1, Mrpl17, Myl3, Mylk3, Mypn, Nap1l4, Napa, Ndrg1, Ndufa3, Ndufaf3, Ndufaf8, Ndufb2, Ndufb5, Ndufb7, Ndufs2, Ndufs6,
Nnt, Nop10, Nptn, Nr0b2, Nr1d2, Optn, Pacc1, Palm2akap2, Park7, Pcbp4, Pccb, Pde4dip, Pdk2, Pdk4, Perp, Pfdn1, Pgk1, Phospho1, Pi16, Pla2g4a, Plbd1, Plcg1, Pln, Pnpla2, Pola2,
Polr2f, Ppfibp1, Ppp1cb, Ppp1r18, Ppp2ca, Ppp2cb, Ppp2r1b, Prdx1, Prkar1a, Psenen, Psmc5, Psmd12, Psmd4, Psme4, Ptgr2, Ptp4a3, Ptpn11, Pttg1ip, Pyroxd2, Rab11fip5, Rab21, Ramp2, Ran, Rapgef5, Retsat,
Rexo4, RGD1561117, RGD1561181, Rhoa, Rhot1, Rnase4, Rnasek, Rnf7, Rnps1, Rock2, Rpl21, Rpl23, Rpl29, Rpl32, Rpl6, Rps10, Rps11, Rps20, Rps3a, Rps5, Rps7-ps20, Rps8, Rtl8a, S100a1, Samm50,
Serf2, Sertad1, Sesn1, Slc25a20, Slc25a4, Slc2a4, Slc4a1ap, Slc6a8, Snx33, Sod1, Sorbs1, Sorbs2, Xdh, Sox18, Spop, Spsb1, Srsf5, Stard7, Stat3, Stmp1, Stradb, Sts, Sult1a1, Sumo3, Tcp1,
Tcp11l2, Timm10, Timm13, Tmed9, Tmem11, Tmem147, Tmem204, Tmem256, Tnfrsf12a, Tnfsf12, Tns1, Tomm20, Tomm22, Tpm1, Trim72, Tsc22d1, Tsen34, Tubb4b, Txn1, Txnip, Ubqln1, Ubqln4, Ucp2, Ugp2, Uqcrc2,
Uqcrh, Usp2, Usp28, Usp5, Vdac2, Wbp2, Wsb2, Xirp1, Ybx1, Ybx3, Ypel3, Zc3h15-ps3, Zfand6, Zfp36l2, Zfx

Down-regulated or lower (285):
Abra, Acaa2, Ackr3, Acsl1, Acsl3, Acta1, Acta2, Adam10, Adamts1, Adipor2, Adora3, Akt1, Alas1, Ankrd9, Apln, Araf, Arhgap21, Atf3, Atp5mc1, Atp5pb, Banf1, Bckdhb, Bmal1, Bnip2, Bola3,
Bsg, Btg2, Bzw1, Calm2, Capg, Capn15, Cav1, Cavin2, Ccdc80, Ccn2, Ccng1, Cd48, Cd74, Cdc50a, Cep19, Chchd3, Churc1, Cited4, Clns1a, Clu, Cmc1, Cnn3, Cnp, Col4a1, Col4a5,
Col5a1, Col6a1, Col6a3, Copb2, Cops9, Coq10a, Coq3, Cox5a, Cox6a2, Cox8b, Cryab, Ctnnbl1, Cul3, Cxxc5, Ddx1, Ddx6, Dek, Dennd2b, Dennd5a, Depp1, Dlat, Dnaaf9, Dnajc15, Dnpep, Dsp,
Dusp3, Dyrk2, Egln3, Eln, Enpep, Faap24, Fads3, Fam111a, Fblim1, Fbln5, Fbxw5, Fh, Fhl2, Fkbp1a, Flna, Fmc1, Fos, Foxa3, Fth1, G0s2, Galnt2, Gask1b, Gclm, Get4, Gfm1,
Ghdc, Gja1, Glod5, Gpc1, Grn, Grpel1, Guk1, Hmga2, Hnrnpk, Hopx, Hrg, Hspa5, Hspe1, Htra3, Ibsp, Icam2, Ifit2, Igfbp5, Il2rg, Inhbe, Isca1, Isg20l1, Itm2c, Jun, Kcnt1,
Klf4, Kmt2b, Lage3, Ldha, Ldhal1, Lhfpl6, Lix1l, Lman1, Lmod2, LOC100910973, LOC690109, Loxl1, Ltbp4, Macrod1, Mag, Map4k3, Marcks, Marcksl1, Mavs, Mcee, Mdh2, Med1, Mef2a, Miga2, Mknk1,
Mlip, Mllt6, Mmp15, Mmp2, Mpc1, Mpnd, Mrpl28, Mrps14, Mrps23, Mrps33, Msl2, Mtarc2, Myadm, Mybpc3, Myh9, Ndufa5, Ndufb10, Ndufs7, Nedd4, Nexn, Nid2, Nlgn2, Nme2, Nptxr, Nrep,
Oas1b, Ostf1, Pabir1, Pacsin2, Papss1, Paqr6, Pcdh19, Pcsk6, Pdia3, Pecr, Pfdn5, Pgam1, Phlda1, Pitpnb, Pkdcc, Pklr, Pkp2, Pla2g5, Plpp3, Plpp7, Plxnd1, Pmp22, Pmvk, Pnrc1, Popdc2,
Ppa1, Ppp1cc, Prdx2, Prp2, Prph, Psma4, Psmb3, Psmc4, Psmd2, Psmd6, Psme1, Ptgfrn, Ptgis, Rab11a, Rab3a, Rack1, Raly, Rbpms2, Rexo2, Rhoc, Rnpep, Rpl10, Rps19, Rps6, Rrad,
Schip1, Scn1b, Sdcbp, Sdhb, Selenof, Septin2, Serpinh1, Sert1, Sgcb, Slc25a3, Slc25a30, Slc38a2, Sln, Smad5, Smim7, Snrnp27, Sparc, Spink8, Src, St3gal6, Stmn1, Strip1, Sub1, Sulf2, Dst,
Tacr1, Tagln2, Tceal9, Tcf4, Tfrc, Tigar, Tle5, Tmed7, Tmem126a, Tmem14c, Tmem222, Tmem263, Tmem38a, Tmem41a, Tmem50a, Tmpo, Tnni3, Tnni3k, Tpm4, Tppp3, Trak1, Trim35, Tsc22d4, Tspan12, Tuba1b,
Tubb5, Ube2b, Urod, Vdac3, Vegfa, Vim, Vps51, Ywhah, Zeb1, Zfp36l1
